GSE149468 Fasting-8Hrs Mm InterscapularBAT
Homo sapiens, Enrichr library Diabetes Perturbations GEO 2022

Study: GSE149468
Set type: genes differentially expressed in disease samples or models against controls
Resource: https://appyters.maayanlab.cloud/#/Gene_Expression_T2D_Signatures

Up-regulated or higher (171):
ACLY ACOT12 ACSL5 ADAP1 ADCY10 AIM2 AJAP1 ANGPTL8 ARHGEF33 ARHGEF37 ARSJ ART4 ATRIP AURKC BHLHA15 BHMT2 BRSK2 C9 CABLES1 CATSPER3 CC2D2B CCDC148 CCDC40 CCDC92 CCL19
CCR1 CD101 CD300E CD40 CDH11 CDH20 CELF5 CELSR1 CFAP52 CFAP69 CHSY3 CKAP2L CNIH2 CNTN3 COL10A1 CPNE7 CRB2 CYP1A1 CYSLTR2 DHRS9 DIO2 DIXDC1 DMRTA1 DNAJB7 DUSP14
DUSP15 E2F2 ECT2L ELOVL3 EPS8L1 EREG FAM167B FAXC FBXW10 FGF21 FGFR3 FGR FHDC1 FLRT1 FMR1NB FOSB FOXRED2 FTCD GBX1 GEMIN4 GPR151 GPR3 GRB7 GRIA2 GRIN3A
GSC HEPHL1 HS6ST2 HSD17B7 HTR2B IL11 ISYNA1 JAKMIP3 KCNG4 KCNMB1 KCNT2 KIT LHCGR LINGO4 LOXL1 LRRC52 MAFF MC5R MFSD2A MID1 MLPH MORC1 MTHFD1L MVD MYCN
MYOCD NGEF NLGN1 NOL4 NR1I3 NRG2 NTSR2 ODF4 OIP5 ORAI2 P4HA3 PCDHB13 PHACTR3 PHOX2A PIWIL4 PKP3 PLA2G2E PLK3 POMC PRND PROZ PRRT4 PSMB11 RAB26 RASL10A
RHOF RNF32 RSPH4A RSPO1 RSPO4 RWDD2A S100G SAMD11 SAP25 SC5D SERPINA9 SERPINE3 SERTM1 SHISA8 SHROOM1 SKA3 SLC10A2 SLC13A2 SLC15A2 SLC1A1 SLC29A4 SLC2A5 SLC35G1 SLC6A7 SMAD9
SQLE ST8SIA1 STARD6 SYCE1 SYNGR4 SYT12 TBC1D21 TDRD5 TFAP2A TMEM125 TRIM36 TSGA13 TUBB1 TULP1 UBE2QL1 UCP3 UNC79 UPK1A VPS37D ZAN ZDHHC19

Down-regulated or lower (224):
ABRA, ACSL6, ACTA1, ACTN2, ACTN3, AGR2, AIRE, ALDOB, ALPK2, ALPK3, AMPD1, ANK1, ANKRD2, ANKRD23, ANO5, ANO9, ANXA10, APOA1, APOA4, APOB, APOBEC2, AQP4, ART1, ASB11, ASB12,
ASB14, ASB15, ASB16, ASB2, ASB5, ATP13A5, ATP2A1, B3GNT4, CACNA1S, CACNG1, CACNG6, CAMK2A, CAPN3, CASQ1, CDKL4, CIMAP1D, CKM, CKMT2, CLCA1, CLCN1, CLIP4, CLPS, CMYA5, CNGA4, CNKSR1,
COLQ, COX6A2, CRIP3, CSRP3, CTSE, CTXN3, DDIT4L, DHRS7C, DMBT1, DUSP13B, EEF1A2, EFCAB6, ENO3, ESCO2, EYA4, FABP1, FABP2, FBXO40, FGFBP1, FITM1, FLNC, FZD9, GAST, GKN1, GKN2,
GSTA1, HHATL, HRC, HSPB3, HSPB7, ITGB1BP2, JPH2, JSRP1, KCNC1, KCNJ2, KLHL30, KLHL31, KLHL33, KLHL34, KLHL38, KLHL40, KLHL41, KLK1, KRT19, KRT20, KRT8, LDB3, LMOD2, LMOD3, LRRC14B,
LRRC2, LRRC30, LRRC38, LSMEM1, LYPD8, MASP1, MB, METTL21C, MGAM, MLF1, MLIP, MSTN, MUC5AC, MUSK, MYADML2, MYBPC1, MYBPC2, MYF6, MYH1, MYH2, MYH4, MYH7, MYL10, MYL2, MYL3,
MYLK2, MYLK4, MYO18B, MYO1A, MYOD1, MYOM2, MYOT, MYOZ1, MYOZ2, MYOZ3, MYPN, NEB, NEU2, NEXN, NPC1L1, NRAP, OBSCN, OGDHL, PADI2, PCP4, PGAM2, PGC, PITX2, PKIA, POPDC1,
POPDC3, PPP1R1B, PPP1R27, PPP1R3A, PROB1, PVALB, PYGM, RAB33A, RBFOX1, RBM24, REG3G, RP1, RPL3L, RPP25, RYR1, SBK2, SBK3, SCN4A, SCN4B, SEC14L5, SEL1L3, SEMA6C, SERINC2, SGCA, SGCG,
SH3RF2, SHISA2, SHISA6, SLC30A2, SLC38A3, SLC38A4, SLC5A1, SLC8A3, SLCO5A1, SLN, SMPX, SMTNL1, SMYD1, SPTB, SPTSSB, ST8SIA5, SYNPO2L, TCAP, TCEA3, TCEAL7, TCF24, TECRL, TFF1, TFF2, TMEM233,
TMEM38A, TMOD4, TNFRSF19, TNNC1, TNNC2, TNNI1, TNNI2, TNNT1, TNNT3, TPM2, TRDN, TRIM54, TRIM55, TRIM63, TRIM72, TSPAN8, TSSK4, TTN, TXLNB, USP13, VGLL2, XIRP2, YIPF7, ZG16
